Organism: Homo sapiens
Source: Harmonizome dataset Carcinogenome Chemical Perturbation Carcinogenicity Signatures
Set type: small molecule perturbation
Association: gene-small molecule perturbation associations by differential expression of gene following small molecule perturbation
Measurement: gene expression by L1000 assay

Increased expression (16):
PRKCH, HERC6, LCN2, BACE2, ABCC5, CIAO3, TCEAL4, UBQLN2, NOTCH1, CTSL, HSPB1, POLR2I, SMARCD2, MYLK, GPATCH8, NUDT9

Decreased expression (19):
ADI1, TLR4, TARBP1, IARS2, BMP4, DUSP11, CDKN1B, SLC7A5, GNAS, DERA, PCCB, HSD17B11, CCNB2, LDHD, MAPK13, CHEK1, ZMIZ1, HMGCS1, RAI14

Gene list: CRCGN014_HEPG2_24H:K22
dimethylnitrosamine 39.8 um perturbation at 24 h in HEPG2 (Carcinogenome)
